KIN-001-220
Homo sapiens, Enrichr library LINCS L1000 Chem Pert Consensus Sigs

Set type: genes differentially expressed after treatment with a drug or compound
Resource: https://maayanlab.cloud/sigcom-lincs/#/Download

Up-regulated or higher (247):
JCHAIN, CD83, VDAC1, RASSF4, UGT2B17, KLC1, NAA15, RPS6KA1, ADD3, PBX3, NES, DEFB1, SSX1, CYP51A1, TUBB4B, ATOX1, CDKN1A, INSIG1, RRS1, MAPKAPK5, CDH1, KIF18B, CTH, CYP27B1, MARCKS,
DIAPH2, UBA1, TMEM158, PNP, GSK3B, HSPH1, SGPP1, KPNA2, SPINK4, HSP90AB1, PBK, DCT, MYBL1, LOXL2, CCNF, TTK, DNAJB1, PSMD12, PRAME, ADAMDEC1, SLC2A5, BUB1, CSTA, TNC, HSPA6,
UBE2S, COTL1, HILPDA, TNIK, SH2B3, REG1B, MFSD12, NCAPG, ALDOB, PTTG1, CBS, MAGEA1, CLCA1, PCSK1, PEG10, PXN, PROM1, MS4A1, KRT81, RTCA, MTF2, GNA11, ACSL3, AGO3, GEM,
MUC2, CRELD2, AGO2, PTGER4, SPIB, PLK1, HMGB2, BCHE, FCGBP, SQLE, MAGEA12, KMO, PNMA8A, PFN2, DHCR7, DEFA5, EDN3, GTSE1, HSPA4L, SELE, PADI2, YBX1, TFRC, PIP, HMMR,
TUBB2A, RGS13, CKS2, PMM2, MSMO1, PCDH17, TLR4, TOB1, PTHLH, POLR3G, SOBP, HEPH, FDPS, CX3CR1, MAGEA3, RPS26, DMXL2, SQSTM1, SLC39A14, PLCB1, CXCL13, SFPQ, POLG2, CBX1, PHIP,
DUSP2, ROBO1, OLFM4, KCTD12, NR2F6, IDI1, DNAJA1, L1TD1, ZBTB10, LEFTY1, SERPINA5, USP10, CDK12, NADK, TACC3, ABCG2, TYRP1, AURKA, EGLN1, CDCA8, PHGDH, CDC20, EDNRB, KIF18A, FTH1,
BCL2A1, ENTPD1, CHD4, TNFAIP3, AUTS2, BIRC3, JMJD6, PTPRK, HMG20B, SYNCRIP, MAGEA6, DLK1, SF3A1, SPAG5, AZIN1, DIRAS3, IGSF3, HERPUD1, KIF2C, GSPT1, LRP4, IER5, HSPA8, RRP1B, HIC2,
GAL, SRD5A1, HAL, PLK2, MEIS2, KIF14, ODC1, ARFIP1, LRP8, FDFT1, AKR7A2, TPTE, DENND1B, KIF20A, RMDN1, RUVBL2, ASNS, INSM1, HOMER1, GRB7, NUDC, GLDC, CCNA2, PSAT1, FABP1,
NEK2, HMGCS1, MAGEA4, USP13, GPM6B, RAB8B, ALCAM, NLRP2, AHCTF1, IMPA1, TENT5A, DR1, DEFA6, NOP16, MTHFD2, SCGB2A2, PHLDA2, CDKN3, CENPF, ENPP2, PIK3C2B, MKI67, SLC5A6, HSP90AA1, NDE1,
SERPINI1, LMO4, SLC2A3, ASCC3, JPT1, PTGDS, ACTN1, PRKCA, TEX2, ZNF331, LRRC59, DKK1, DDIT4, PAX5, HSPA5, FERMT2, DHRS2, RXYLT1, SPRED2, LSS, UCK2, SPA17

Down-regulated or lower (245):
MYO5C APH1A SSPN ACAA2 S100A4 IRS1 HS3ST1 CERS2 STON1 GNAI1 PRKAR2B GOLT1B TSPAN6 PLA2G2A AKR1C1 FKBP10 KDELR1 S100A13 RHOBTB1 OPTN TXNIP HOPX FZD6 KDELR3 ST6GAL1
NDUFV2 AKR1C2 HLA-DQA1 RPL26 MCOLN1 HSD17B11 PHYH HACD3 NR1D2 MAOA IFITM1 EVI2A GRK5 SPRR3 MT1M RGCC SFTPB MFAP5 MPDU1 PRDX2 S100P CFB HBP1 BGN TXNDC9
SLCO4A1 RASGRP1 XYLT1 CLDN10 SORBS1 DCN ARHGDIB RBP1 PCLAF CCL2 GPX3 CD2 EFEMP1 MGP OSMR KDM5D LXN P4HTM ADH1B F2RL1 EGFL6 TMEM35A CLDN4 PDE4A AOPEP
DCK ECHDC2 FBLN1 SOD2 PTPRC MAP7 BEX4 P2RX4 IGF1 LOX NPEPL1 IFITM2 TMBIM1 MET COLEC12 CTIF PERP OPHN1 TSPAN8 ECM1 CNPPD1 TAGLN IFRD2 SFRP4 C1QTNF3
PTN RPS4Y1 MTUS1 GBP2 ATP8A1 APLP2 SPARCL1 MDFIC PTPRM CALCOCO1 FMOD SERPING1 OXA1L BCAM SLC4A4 PLIN1 LGALS3 LPAR2 SPON1 EIF1AY TUBB6 TPP1 HBB SERPINB9 MMP14
PTGIS GBP1 CCN2 CLEC2B MAGI2 GSTT1 SORBS3 PPL SCEL LRP10 LBH ALDH3A2 EPCAM CST3 RARRES2 POLE2 F13A1 EFNA1 MDK PCMTD2 ADGRF5 LPAR6 LEP ABLIM1 PXMP2
CEACAM6 LUM HLA-DPB1 ADIPOQ SFTPA2 CEACAM5 CD52 FOXO4 TRAF5 GPX1 EREG IL1R1 COMP RTN2 METTL9 HLA-C STMN2 GOLM1 CD55 ATP9A EFEMP2 WFDC2 ASPN ALDH3A1 DAZAP2
KRT19 NNT ESR1 AGR2 HTR2B TACSTD2 AKAP12 PSMB8 DPP4 SLC44A4 CDKN2C FCGRT LGALS3BP KRT18 GSAP DMTN IRF9 PRELP EXPH5 AQP1 THBS1 NNMT MYH10 HSPG2 HLA-F
TM4SF1 SELENOP SLC2A10 TSPAN1 SMPDL3A TNFRSF21 LEPR PDK2 ITM2B FHL1 TNS1 FRMD4B SCP2 TMEM126B ELN CRYAB ACADVL TSPOAP1 PCP4 RELN CFI ANKRD10 CCL8 RAMP1 NPY
HLA-B EMP1 HOXB2 GSN ALDH1A1 ADIRF AMOTL2 AKR1C3 ATP10A IFITM3 C1R CASP4 TFPI IL17RB CP CCL18 MFGE8 GAB2 FHL2 MMP11
